# CCDC134

Organism: Homo sapiens
Source: CM4AI KOLF21J CRISPRi Gene Perturbation Atlas, Harmonizome

Up-regulated genes (225):
ABCC9, ACKR5, ACY3, ALDH3A1, AMD1, AP5S1, ASAH2, ATP23, ATP6V1B1, BATF, BCO1, BEND3, BEST3, BTBD18, C1GALT1C1L, C22orf42, C4orf36, CACNG1, CAMKK2, CAP1, CAPSL, CCN5, CD160, CD69, CD79A,
CDH22, CDHR5, CDK17, CELSR3, CFAP45, CFHR3, CIMAP1B, CIROZ, CLDN5, CTDNEP1, CYP21A2, DEFB107B, DHTKD1, DIRAS3, DLX1, DMP1, DMRT1, DNAAF19, DNAJC11, DNAJC2, DNAJC5G, DPRX, DYDC1, EDDM3A, EFCC1,
EIF2B2, EMCN, ENPP6, EVC, FAIM2, FAM241B, FANCF, FCN1, FGF16, FMNL2, FMR1NB, FOLH1, FOXA1, FOXRED1, FRA10AC1, FRMPD2, FSHR, FZD1, GATA3, GBP3, GFAP, GLYATL1B, GNG5B, GNRH2, GOLGA6L7,
GOLGA8R, GPN1, GPR55, GPRASP3, GRIN1, GSDMA, GYPB, H2AC1, H3-7, H3C3, HAUS4, HBA1, HEATR9, HMG20A, HPGDS, HSP90B1, HSPA5, HTR4, IGFL4, IL31RA, IL33, IL36R, INSRR, IRX1, ITPKA,
KL, KPTN, LDHAL6A, LDLRAD3, LGSN, LMOD3, LOC112694756, LOC124900192, LPA, LRRC61, LRRIQ4, LYZL4, MAN2C1, MAP3K1, MCM5, MEF2B, MEIOSIN, MEPE, MLEC, MPP4, MS4A18, MSX2, MTPAP, MTTP, MUSK,
MYO1G, MYO7B, NAPSA, NEO1, NLRP5, NLRP9, NOG, NOTCH2NLR, NPFF, NPPA, NR1I3, NUCB2, NUPR1, OAZ3, OGFR, OLIG1, OR13A1, OR1B1, OR2AG1, OR2AG2, OR52N4, OR5V1, OTOP2, P2RY6, PAGE4,
PCDHGA11, PCDHGB2, PDE6A, PDIA2, PDIA3, PDIA4, PDIA6, PGBD2, PILRA, PKD2L1, PLVAP, PNLIPRP2, PNMA6F, POTEG, PPIB, PPP1R27, PPP2R2D, PRICKLE4, PTGER1, PTPN12, PTPN7, PTPRH, PTPRQ, PXK, REELD1,
RIC8A, RNASE6, RNF148, RNF222, SDF2L1, SERPINB2, SERPINB8, SHMT2, SIGLEC1, SIRPG, SLC22A4, SLC38A4, SLC38A8, SLC5A1, SP7, SPATA25, SPDYE8, SRPX2, ST6GALNAC1, STYXL2, TAF9B, TAGAP, TEX55, TGM2, TJP1,
TLR8, TMEM184A, TMEM204, TNFAIP3, TNFRSF17, TNFRSF9, TOMM20L, TP53INP2, TRIM17, TRIM2, TRIM46, TRPM8, TSLP, TSSK4, TUBA4B, TWIST1, TXNDC8, UGT2B17, VAV1, VN1R1, WNT9A, ZAP70, ZC3H12D, ZNF585B, ZNF804B
